Organism: Homo sapiens
Source: Enrichr library LINCS L1000 Chem Pert
Set type: genes differentially expressed after treatment with a drug or compound
Resource: https://clue.io/

Up-regulated or higher (33):
ERAP1, EHMT1, GOLGB1, PHGDH, SLC35F6, EPOR, ASAP3, ZNF586, CORO1A, C2CD2L, DERA, APOE, HSPH1, PTK2B, LSM14A, MELK, SPR, C11orf71, PRY, GAPDH, ABCC2, SH3BP5, ANKRA2, CYP3A43, LYRM1,
CLEC4M, ESRRA, CCL5, BID, ZNF79, HCG4B, MPC2, IGHM

Down-regulated or lower (80):
SMYD3 CDKL3 NEU2 LHCGR DCAF11 NFX1 ACTL7A KAZALD1 ITGA8 ATF5 AGER GFAP PKLR PSD4 NRP1 USP15 NALF2 CRB1 ADAMTS8 CHL1 PPFIBP2 ITGA2 DLEC1 IL1R1 YRDC
VCP CLCNKB IQSEC3 TBC1D1 LZTS1 PPIA DPYSL4 PHKB ATP6V0A1 AAGAB PVR TOX4 NENF BAG3 FGF14 PVALB KCND3 IRF5 KCNJ12 PIGF BRAP ITCH EID1 NRIP3 MAPKBP1
NR2E3 CDC27 EXT1 INO80B IL17RC IGFALS AGRN LPAR2 HESX1 CBFA2T2 LAMP2 ABCD3 KRT6B DYNC1LI2 NR4A2 NPR2 ALDH3B1 PRKCI IGF2R NRSN2 KIAA0509 BMAL1 IL22RA1 NRTN PHC1
PDE4DIP ALMS1 GABBR1 EYA2 RASA1

Gene set: CPC012 PHH 24H-BRD-A63583287-10.0
